# CRCGN017_MCF10A.TP53.M_24H:N02

Organism: Homo sapiens
Source: Harmonizome dataset Carcinogenome Chemical Perturbation Carcinogenicity Signatures
Set type: small molecule perturbation
Association: gene-small molecule perturbation associations by differential expression of gene following small molecule perturbation
Measurement: gene expression by L1000 assay

azacitidine 32.93 um perturbation at 24 h in MCF10A.TP53.M (Carcinogenome)

Increased expression (1000):
COMP STK10 COL11A1 HMOX1 ABHD6 LOXL1 ZNF586 PCK2 FCHO1 ARHGEF2 NOSIP UBQLN2 DYRK3 MTHFD2 SARS1 CYP2J2 TIMP2 SQSTM1 TRIB1 CHAC1 CEBPG RAP1GAP CADM1 SLC3A2 PMAIP1
TXLNA EIF2B4 WFS1 LOC128125814 PPP1R13B SLC7A11 H2BC21 GARS1 DNAJB2 NEUROG3 JHY ANKRD11 COA7 CARS1 GMEB2 ZNF202 AARS1 TOMM34 CNMD SPSB1 SLC6A9 TGFB3 C6orf89 SLC1A4 FRMPD1
FYN TTC4 SUPV3L1 DNAI4 AIRIM LGI1 KCND1 ICAM5 MYL9 GRB10 CAMTA2 PODNL1 SCN9A TULP2 POLR3C ADAP2 TTLL7 LIN37 TCP11 DFFA OR2H1 ZCCHC10 CHIC2 GDPD2 PDHA2
AGPAT4 TES PLEKHO2 GADD45A VSIG2 PLA2G2F PLSCR2 SHMT2 SPATA2L ALLC RMC1 BMP4 PWWP3A PPEF1 GTPBP2 ITFG1 BGN ABL2 COL8A2 MAFG UPK2 BRINP1 HOXB8 TXNRD1 MSTO1
GNL2 KIR2DL4 CDADC1 BSDC1 RASL10A ACTR8 FSCN2 PCDH17 MACO1 EDC3 FAM193A PYCR1 ADAMTS2 TNP1 SLC38A7 ZNF235 KLF13 DDX27 UBQLN3 THY1 ATF6 PLGLB2 H2AC6 FUT1 ASNS
RNF25 GPC5 HECTD3 PAF1 PTPRT DERL2 H2BC17 YIPF1 CXCL2 KDM6A LPA IDUA CREB3L1 CXCL3 KCNJ14 MSX2 ZNF222 CLK3 GCC1 PRND TTC21B FAT1 ZNF415 APOBR RAB21
CLDN14 LRRC15 ARSA GAS6 TREH PHKG2 ZNF682 GMEB1 CAPN11 NAA60 GNAT2 DNMT3A WNT6 ALAS1 VPS11 ABHD4 OXT PPP1R16B SS18L1 CA5B NXF3 RELB ANKRD37 OR10H3 MAPKBP1
SCGB2A2 INHBE ADARB2 SLCO3A1 TUFT1 CRISP2 PLA2G6 CELA2B GDI1 SCGB1D2 CEBPA ZNF549 KIR3DL1 DAO RPA4 COL5A1 UGDH PSMF1 HIVEP1 CETN1 RRAGC H2AP OR10J1 OPLAH CFAP46
GNG13 GSDMB RUSC2 SLC27A6 WARS1 CRYBA2 DNAH17 ABCC1 PRSS50 FGF20 GDAP2 IFNA21 PSORS1C1 CHRM2 GSG1 GK2 RAP1B SNED1 PDE12 ZNF79 GPR75 MBD1 ADAM2 MXRA5 ZFPM2
TSPY2 OLFML2A TRIB3 SH3TC2 RAB6B TERT CHST4 GRIN2A SLC6A13 IL1RAPL1 PRH1-TAS2R14 N4BP1 CHST5 SEC14L5 CSPP1 SNX11 LRRC32 GPRC5D TNFRSF10D IFNAR1 ZFPM1 CGRRF1 GRK4 IFRD1 JADE3
PPCDC GHR KIF1A SLC22A2 NDOR1 ENTREP2 ESF1 ETV6 ACTL7B APEX2 HYOU1 CST1 PLEKHF1 FSHR TSBP1 TSSK2 TEX11 KCNJ10 ALOXE3 NALF1 RDH16 MOCS1 DDX10 PLA2G4A SYNDIG1
ZNF471 PNOC UBE2Q1 MAPK7 RFX3 CTNS CMKLR2 BTBD7 ZNF257 H2BC3 PRRC2C RBM41 ZFYVE26 PGK2 CRELD2 S1PR5 ADGRG3 SLC9A3 ZPBP KCTD5 RALA TAAR5 PPP1R14D SLC27A3 NR5A1
ST3GAL1 TSPO2 MMP13 ADAMTS12 ZNF345 IRGQ EMILIN2 TLL2 OSBPL2 SDC3 RFNG PRDM16 TIMM44 VNN1 SLC28A3 PCDHA6 MTMR10 G6PC2 MED8 GABRG3 PRDM14 PRKX UPP1 PHF20L1 LARP6
BAK1 SPATA6L CYSLTR2 ZFR2 TBCEL ZNF701 CPLANE2 MRM1 ATF4 TRIM36 NMNAT2 TTBK2 BBOX1 WASHC5 P2RY4 MOG TCP10L USP27X TEC PIM2 PEX5L ACTL7A JPH3 SPECC1L SLC26A1
MAGEC3 TRMT1L FOS PPP1R15A ZNF225 FRZB PTGDR GON4L CEP164 BAHD1 TBC1D15 RNASE7 RAPGEF3 CD300A DUSP21 ZNF550 GFOD1 ANKRD44 RUNX1T1 ZFP91 PLA2G4B CYP2C19 OPRK1 DCAF1 POU4F3
TEX12 MIER2 KIF26B RBM22 PCDHGA9 IGF2R ELMO2 DLGAP4 IL1RAPL2 COXFA4L2 GEMIN8 KLRG1 SOCS2 CNTN2 MOCS3 EFCAB6 PACS1 YARS1 KCNJ4 ACR HAPLN2 SLC20A2 KCNH6 KDM6B CCT6B
TRIM45 GRPR AKAP5 PDZD7 TLN2 KRT12 CPSF4 NCR1 ZNF26 PHOX2A GPATCH2L TMEM39A GAPDHS CALCOCO1 SPATA31A3 NSFL1C FSCN3 MLLT1 NXPH4 SPINK4 SSTR4 CCPG1 RTN2 DNAJB9 ZBTB39
SIRT1 PANK2 AMH STX5 ZSCAN9 KCNK12 ZNF140 CSRNP2 FAM246A CNNM2 USP29 PGPEP1 MAP1LC3B CRLF2 ZNF287 XYLT1 LINC02854 EPS8L3 DRP2 NACAD CLCN6 RASL11B SNAP29 SMG9 RPS6KA6
OCM2 FICD EPB41L5 CYLC2 CYSLTR1 PCDH12 TNFRSF11A PRSS23 SMCP TSNAXIP1 CLTCL1 ENPP1 WRNIP1 DAB2 LUC7L DNAH2 OSER1 SULF1 OR1E1 CCDC33 STXBP5L AP5Z1 IDO1 NGFR ANO2
ZNF440 ZNF804A BMP10 RYR3 SLC30A1 CA6 DOK5 VENTX PRAF2 ANGPTL2 TAC3 FNDC11 ACRV1 MED16 XIAP SPATA1 PPFIA2 PHF21A TP73 ASPN LRIG2 CCL7 MAGIX AKAP4 PIAS4
BPY2B COL10A1 UBE2L6 ARHGAP28 TNFSF18 PRR5 WNT5B LYPLA1-TCEA1 DNAJC28 OR2B6 SYCP1 SPDEF NRIP2 ZNF696 NXF2B HTR2C SHCBP1L TSKS SNAPC4 CHRNB4 YTHDF1 CATSPERB ZNF423 DNAH3 EHD1
CCDC177 KLC3 GNGT2 CD160 ZNF81 CHRM5 ATOH1 MAPK8IP1 MIMS2 KRT83 METTL22 RBP4 EFR3B MCHR1 HCN4 GCM2 TNFAIP8L2-SCNM1 TSSK1B P2RX3 CABP5 TNFSF15 PTN ARHGAP25 PRDM9 ZNF354A
SLC28A2 CSF1 PDCD1LG2 MFAP3L GRK3 FFAR3 DDRGK1 SLC75A1 MATN3 RCVRN TACR3 KISS1 TNFRSF17 HTR1B ZKSCAN4 SLC34A1 RHCE CRYBA4 BEGAIN COLQ CIRSR ZNF197 STIMATE GRIN2B GUCY2F
IGFBP3 GALNT8 ZC2HC1A INSL6 GID4 LY6G6C LAP3 ZNHIT2 KIR3DL2 ARL4C FBXW10B UGT1A8 NPC1L1 TEX14 CDKL3 ANKS1B SFT2D2 KCNA1 PPP2R2B RPL10L CXCR4 SAP30L ATF3 VPS16 NR0B1
PTK7 B3GALT5 FGF4 PROX1 ESS2 KCNK10 CTSE ZNF391 TRAPPC14 POU4F2 BTNL2 NPDC1 TPD52L2 SNW1 SCARF1 BRDT OR1A2 TULP1 BAMBI ISG20 GP6 CIAO3 BANP PCDHA2 SMG7
DNAJC17 SMIM40 ARMCX5-GPRASP2 EXTL1 ANKRD12 HTRA1 PLA2R1 DNASE1L3 GJB4 ADGB ZNF548 CXXC1 PCDHGA11 GPX2 KCNE2 RHBDL1 MOSPD1 LOC102724560 SPATA17 DNAAF8 SLC13A1 TRPA1 ST3GAL5 GPR68 B3GAT1
FGD2 FGF22 TSGA10 SMG1 RGS16 PDGFRB GHRH PITPNM3 TBX5 ZNF335 GCNT4 CDX4 ART4 GRIK4 CACNA2D2 SARM1 MC3R TRIM62 NRDE2 MC1R ASCL2 TEX28 PYHIN1 OR2C1 SLCO1C1
PIP5K1C KRTAP2-3 NCDN SWAP70 ZNF80 CX3CR1 WNT11 GPKOW VEGFA LZTS3 NTNG2 MMP27 USP47 IL15RA SEMA3D PAOX CYP21A2 COLGALT2 ZNF45 CCDC87 SLC30A4 DNAI1 TBX2 OMP ELF4
ASCL3 PSEN1 ZNF442 FHL2 VPS13B TAF1B CEACAM4 TEX13A LOC107985101 KCNN3 RSF1 OTUD7B RUNX3 COL9A1 ZNF362 OR2S2 NMBR GDF3 FAABTP ZNF473 GPR50 PRICKLE3 EPYC GUCA2B FZD8
ACVR1 LRIT1 CLEC4M SAGE1 GPR37L1 STK38L SCN8A TAS2R16 UNC5B OR2W1 H2BC14 IL19 ZNF668 ADCY10 THPO PCDHB8 H3-4 TXNL4B RBM6 CNGB1 KLF3 MAD1L1 CSF2 AOC2 NME8
CDKL5 BYSL H1-2 TRIM10 ST7L ZXDA VAMP1 KCNC1 PDE6C DNAH6 ILKAP AMPH GNAT1 IFNA5 TNFSF4 MYRF SLC9A8 B3GALT4 LOC100652777 ACSBG2 ODR4 CIBAR1 COLEC10 SYNGR4 DOT1L
ZNF749 DRD1 CLCN7 MAU2 IFNA2 ULBP1 YIPF4 SPMAP2 GALR2 MICAL3 APOE CHRFAM7A SIL1 CCNJL IQSEC2 AGAP2 APOF SSTR3 KAZN NLRX1 ZNF141 SEMA5A DAAM2 TAPT1 SLC9A2
CCRL2 EXO5 KLHL35 CIRBP DIPK1A HOXD1 DENND4B DNAI7 DKK3 NOS1AP TMPRSS3 IRF9 MICALL2 PCDHGA1 HINFP LDHAL6B GPN2 ZNF254 MTNR1A AMELX IFNW1 SLC1A7 SCRT1 ZNF407 ARID5B
NFKBIE OR1D4 ZFAND3 TAS2R3 NPHP1 IRF7 PHF14 GPER1 DDX6 NPBWR2 NPVF FZD1 ZC2HC1C PAX4 ATG13 ISYNA1 C3AR1 CHP2 SLC5A2 TNP2 MYO3A NCAM2 PAGE1 CBFA2T2 EPHB1
SOX1 FGF3 ZBTB48 AARSD1 BEND5 SIAH1 IFT70A KRTAP9-9 CATSPERZ E4F1 KIR2DS4 SOX5 TBC1D30 PROP1 RGS3 LILRB5 TFIP11 CPSF7 ZFP69B H3C7 FSTL4 EYA3 FCGBP ELL GABRA4
SH2B3 RNMT LYN CYP4F11 SLC24A4 TRIP11 EGR4 STAB2 RGS9BP MXRA8 NEUROG2 GJA5 SCN11A ARMCX3 TTC17 GRM7 FGF18 WIPF1 HID1 ACAN WNT3 CEP72 LCAT KRTAP1-3 PACC1
TSC1 IL11 COL5A3 CRYGD SLC66A2 EIF5A2 CACNA1E MAP1B GPR15 DPYSL4 KDM4D SPICE1 SLC1A5 POU6F2 LGALS13 RBM12B ARAF CYP17A1 CASP1 CAB39L TLX3 IKZF1 SRY HECW1 PPP2R5B
RYBP KCNMB4 TOE1 AMOT TOP3A ZRSR2 CTXND1 IL23A MMP15 STBD1 PRM2 RNF32 CA7 IFT54 FGFR4 COL9A2 SEPTIN4 PPP4R4 GABRA3 MYO1F CST4 IMPG1 COQ8B CAPN9 BTG4
EXOC6B CYP4B1 GUCA2A MAEA SOX21 KIR2DS2 RAD21L1 FST H2BC15 CRYBB3 COL19A1 LOC124900193 PRKCE CYP26A1 LATS1 TFE3 OR1A1 NCR2 CDKL1 UCN CYRIA ADRA1A AJAP1 MMP24 SH2D3C
CDH9 ZNF674 FCN2 PRAMEF10 SELENBP1 NOPCHAP1 RIMBP2 MAMLD1 MOBP SIRT6 SCGB2A1 TMEM144 ATXN3L TJAP1 PTGDR2 ITSN2 CHODL POU2F3 RBKS LRRC41 ENTPD1 ERO1B SCAND1 HTR3B CST2

Decreased expression (1000):
CRTAP, PSMG1, UQCR10, SDHB, CDC20, KIF14, UBE2C, PCBD1, MSMO1, OAT, ADI1, PLK1, LBR, CDK1, CCNB2, PSME1, KIF20A, B4GAT1, TMEM109, SH3D19, HMGCS1, STMN1, AKT1, TOP2A, NME4,
HDAC2, BIRC5, PBK, CCNA2, MAD2L1, CDCA3, TSPAN6, RPA3, MDH1, ASF1B, PARP1, MYC, S100A4, PCNA, SLC25A46, DLGAP5, CENPA, GINS2, NEIL3, BACE2, AURKA, THAP11, ATP1B1, GPD1L, HMMR,
GTF2A2, NUSAP1, IDI1, ARPC1A, SELENOT, FIS1, ATP5MF, LDHB, PSRC1, C1QBP, ANXA2, PRCP, KIF11, MELK, NCOA4, DCK, MRPL42, LDHD, INSIG1, POLG2, PGM1, NIPSNAP1, NUP133, ASPM, ELOVL6,
NCAPG2, CEP55, TACC3, ATP5MC3, SUCLG2, LSM2, TMCO1, RAD51C, DCTN3, TARBP1, CPNE3, TMEM14B, ATP5PF, HSPA8, PSMB8, GCSH, CKS2, TRIP13, TTK, RACGAP1, COQ3, TRIP6, PYGL, NDUFB6, SLC25A5,
RRM1, NEK2, COQ2, CDK2AP1, ATP5F1C, LSM3, ATP5PD, LAGE3, GDE1, ESD, HACD1, NCAPH, POLR3K, HMGN1, NEDD8, LRIG1, IARS2, DEPDC1, CETN2, ANXA7, CKAP2, DNM1L, FKBP3, SNRNP25, OXCT1,
TUBA1B, CAPNS1, MRPL3, SSBP1, MOCS2, CDKN3, NDUFB3, CS, DBF4, DDX46, FBXO5, SMYD2, MLLT11, ERH, POLE2, LSM4, DSG2, HNRNPA2B1, HMGB2, SNRPG, NIT2, TOP2B, NDUFB2, GSTO1, ADH5,
MKI67, POP5, MCM6, TM9SF2, MRPL17, GYS1, TSEN2, PGRMC1, MRPL23, SEMA4D, FAM216A, RFC3, ZWINT, RAI1, YME1L1, PCLAF, SYNE2, MRPS7, MRPS33, HJURP, PIMREG, ITGB3BP, BTN3A2, KDM1A, SPC25,
CMTM6, MCTS1, NME1, NCAPD3, SKIC8, PRC1, ANP32E, BLVRA, RRM2, TRMT5, HSPE1, HMGB1, MYCBP, TMX1, DNAJC9, ANO10, MRPS16, FOXM1, CHEK2, MRPL16, CCNG1, FANCI, ERCC6L, REEP5, NDUFB1,
PCMT1, CENPN, PPA2, LGALS3BP, ASAH1, CCNC, DES, UBR7, BHLHE40, SDHAF3, NSMCE4A, IPO7, BAG3, KIF20B, RGS2, RBMX, SLC25A40, TKT, SRP9, PHF2, NDUFA1, TPX2, MRPL33, INPP4B, GTF3A,
POLA2, CRYL1, SYPL1, RHOA, FDFT1, RPP30, ANAPC15, ADRB2, ACYP1, VRK1, NPC2, SOAT2, DAG1, CD81, IFITM2, MGST2, KIF4A, JPT1, DHX29, UQCRC2, SIGMAR1, ATP5PO, PPIC, CBX3, COX7B,
HSPB1, CUEDC2, HMGN4, OXA1L, ILK, HPRT1, SNX10, TATDN2, CDC25C, NUP43, TSPYL1, PCCB, NNT, TGFBR2, ECT2, HAUS4, ZWILCH, TCEAL1, PSME2, STX10, UBE2E1, C1GALT1C1, SRSF9, MTHFD1, IFITM3,
RWDD1, NUP205, PPP2R1A, DHRS7, ANAPC5, HMGN2, SKP1, TIMM9, GTF2H5, BMPR1A, DNASE1L1, INPP5A, GPN3, KIFBP, TMEM100, NDUFA3, THYN1, NCAPG, TRIM9, SNX3, TMEM14A, CAPZA2, IMPDH2, POTEF, DUT,
PPIH, NPY, SEC23A, CALU, ATP5MC1, PDCD2, HNRNPF, PDHB, TMSB10, CTSH, GMPR2, NFU1, SMC4, KIF23, SPG21, CCT4, PARP4, LMNB1, TSNAX, FLOT2, DEK, PEX3, SNRPE, ARL6IP5, NHP2,
GNB2, TUBA1C, UQCRQ, MCM10, VKORC1, MPC1, RNASEH2A, RPL35, DCPS, BBS1, MYL6B, PSMB3, PSMD8, UCHL5, ECHDC1, RAB4A, PRKAR1A, MAGED1, ARHGDIB, HSBP1, CD46, SPPL2A, SHCBP1, TCEAL4, SIAH2,
DHFR, ARL5A, GNG10, POT1, RUVBL2, PROS1, SPTSSA, XRCC5, AP2M1, CDC123, UQCRC1, CST3, DHCR7, CCNI, TOMM6, RPS15A, MCM3, ALDOC, TIA1, UBP1, SUV39H1, NIPSNAP2, SLIRP, MCM7, HMGCR,
TRMT11, MPZL1, METTL9, SLC27A5, TIMM23, PGAM4, ECHS1, MPHOSPH9, NLRP2B, SCD, SPCS1, B2M, UGP2, ADAMTS1, SNRPN, POLR1A, PTMA, MAZ, ALDH1A3, COXFA4, GRB14, CYP51A1, TOMM70, KIF18B, COMMD10,
HACD3, NPR2, DTYMK, HNRNPR, CKS1B, NUP37, UBE3C, RNPEP, CDK7, COPZ1, PRKCH, ITGAE, SLC26A2, TUFM, SEC13, COL4A2, RBX1, PLCB3, SRSF2, MRPL58, RAB11A, UBL5, NCBP2, CD58, EGLN1,
ANAPC1, NPM3, POLR2F, PTTG1, TCTN1, CAV2, ANP32A, BCAP29, CDCA4, GADD45G, RYK, PHF11, ETFB, RHOT1, RARRES1, POLR2K, TMEM243, PCDHB11, OLA1, GDI2, UBE2M, COX17, BAG2, PPP2R5D, OXSM,
NUP85, GALNT11, SORL1, ARL6IP1, PFAS, WDR83OS, TSPAN3, CNIH1, ANXA3, TWF1, ITGB6, CTSC, COX5B, CNPY2, ST20-MTHFS, PROCR, ATG5, PDCD6IP, CCT7, CHPT1, KIF15, TMPO, ATP5F1A, EIF2B1, OSGEPL1,
TM4SF1, TGFBI, CMPK1, INTS3, DIAPH1, PMF1-BGLAP, TUBA1A, SLC19A2, PRDX1, SUMO2, PPP1CB, OIP5, CMC2, LAMC1, RDH11, CUTC, FXYD2, CUL4B, PLS1, AMDHD2, APOO, BORA, NDUFA10, TOMM22, ALX1,
DEXI, ZNF32, SPTLC1, SESN1, ATP6V1F, MAT2A, SLC25A12, MEMO1, SETBP1, COX6B1, ACSL1, RBM23, HSPA4L, PMPCA, HNRNPK, CD151, KIAA0586, MBTPS1, NR2F2, COMMD1, SEC11A, PLGRKT, TMEM126B, CAPRIN1, H2AZ1,
CASQ2, KYAT1, SELENOF, RPL27A, ALDH3A1, SF3B5, ATP6V1A, GEMIN2, RSU1, NDFIP1, ZNF185, DNAJC24, NCKAP1, DCTD, DNAJC15, HACD2, NSA2, CAPN7, SUPT16H, PSMA6, EPCAM, TROAP, CDA, MGAT4A, SNRPF,
RPL32, SLC41A3, DARS1, ICAM3, GINS1, TUBGCP4, TUBB, RPS10, EFEMP1, RPS18, DHTKD1, PFDN1, IFT57, NDUFB5, CRYZ, CYREN, MTMR4, RPLP1, VBP1, CDC40, RPL41, APEX1, TDP1, CENPS-CORT, CENPU,
GPX3, SPDL1, SKIC3, FEN1, RPL23A, NFKBIA, GYG1, ALDH18A1, GTF3C3, SCGB1D1, CHAF1B, COMMD3-BMI1, TMED10, NDUFA7, MRPL34, NME2, CAB39, SF3B3, GRSF1, NUDT15, LANCL1, NDUFAB1, VCAN, BLOC1S1, SLC25A3,
PEBP1, RBBP7, MICU2, PCTP, TXNDC9, ACP6, DCTN6, NEK7, TMED2, RPS27, SEPTIN9, EEF1A1, SULT2B1, PGC, RPS23, RPLP0, GTF2I, HSD17B12, TOM1L1, LTA4H, CDC25B, KIF18A, CENPF, RPS3A, SDHC,
CDK4, VAT1, FIRRM, FASTKD3, SLC9B2, ACSF2, ABHD10, UQCRFS1, ELAVL1, PTOV1, RAB27A, DPY19L4, FKBP5, EPB41L2, ANKRD17, TMEM38B, BUB3, HNRNPA3, TMEM106B, PRUNE1, PRKAG1, ATP5F1B, HIGD1A, PPIA, SNRPD2,
QARS1, PTGES3, H3-3A, PGK1, GSTP1, FAM111A, ARF5, NDUFS3, GTSE1, RPL9, HEATR3, FAM3C, MVD, PTPN3, SUMO4, MPV17, PDK4, ATP6V0B, MRPL39, SLTM, DNAJB1, PLAGL1, SLC25A11, SKA1, RPL12,
BZW1, CIB1, MCM5, ESPL1, RPS13, CARS2, LYSET, PFKM, GLB1, PRELID3B, MED28, TNS2, RHCG, ZNF106, STAT6, ATP5MJ, NDUFA8, MPPE1, ECD, IGFBP7, TRIM28, LYPLA1, HSPD1, PAGR1, RPS17,
APPL1, RFX7, LRBA, FASN, MZT2B, AGPAT5, ECI2, IRX5, IMMT, WWTR1, IMPDH1, ZDHHC6, PRMT1, MLH1, MRPL19, MAPK13, RPS7, POLR2L, SLIT2, PRMT5, RPL36AL, RPL21, SNRPA, GRID1, RPS6KA3,
PTGES, REV3L, RPL39, UXT, CHRNA5, SELL, TUSC3, MGST3, NDUFS1, HADH, TK1, ISCA1, HTATIP2, MMS19, GLRX5, POLR2H, SINHCAF, PXMP2, THOC7, PRPF8, PTBP3, SLC37A4, PHB2, TMSB4X, UBE2S,
RPS4X, SEPHS1, CENPM, GALNT12, RNF130, AKAP11, PON2, CCNB1, NELFCD, MRPS30, PLSCR1, BST2, FBXL5, PPP1R14B, CDC45, STARD7, BZW2, PIGP, ERMP1, NDC1, CENPI, SORBS3, DDR1, PJA2, RAD23B,
HLTF, CD9, ANP32B, PIK3R1, CKAP5, RPL30, SUB1, GNAS, SET, MYO5C, RAC2, DHRS11, PRPSAP1, SIGLEC15, HINT1, MARCO, S100A10, LDLR, ELOVL2, PHB1, CETN3, SUOX, SOAT1, TMEM135, STOML2,
TMEM9B, ING1, RNF103-CHMP3, XPNPEP1, NAV2, POLD1, PPARG, SIVA1, ATP6V0E2, ALDH9A1, RPL27, TMEM106C, IGFBP6, SRSF3, KANSL1, EMC8, PTPN20, HDAC1, SFRP1, MPV17L-BMERB1, APEH, NT5DC2, DTL, SYBU, BCLAF1,
ATP5IF1, DAZAP2, CCNF, ATP6AP2, GLRX3, ERAP2, HSD17B10, GPC3, SETMAR, UBE2N, MICA, CEP43, TMA7, LSM8, CDC50A, CRNN, TFDP1, REPIN1, COX5A, ARPC3, TOMM20, PPA1, COX8A, SORD, HDDC2,
FGFBP1, RPS5, CHCHD3, NMD3, SERPINB6, COA3, RFX5, RPS15, U2SURP, COX7A2, RPS2, TSPAN13, DHPS, COX7C, COMMD3, GNB1, APLP2, UBA5, MRPL12, RPS9, MAT2B, ATP13A3, RPS12, ATP5F1D, DBR1,
IGBP1, ATP5PB, DARS2, ERG28, BTBD1, MRPS22, EHBP1, ATRAID, ZNF83, LETMD1, TMPRSS11E, PARPBP, RAN, PKIG, UGCG, TMEM168, CDC42EP4, SACS, LOC112694756, CTDNEP1, ISCU, OSBPL10, UNC119, PSMB1, KDELR1,
MAP4K4, KANK2, TPCN1, PCBP4, HSDL2, PARVB, SNU13, SNX24, PSMD14, RPS11, CLTC, NAP1L4, TRAM1, CASD1, NDC80, RPL13A, LAMB1, PRKAG2, LGMN, STOM, PDSS1, SERPINF1, AKAP7, HDGFL3, PDCD5,
MED23, HMG20B, NDUFB8, PAFAH1B3, PSMA4, GFRA1, GPSM2, HAVCR1, MFSD1, PRMT3, TM2D3, TM9SF1, YAF2, WDR1, METTL8, ODAM, MRPL11, CENPC, LAMA2, RPS19, SCML2, TLR4, PSMA3, SNUPN, PRDX3,
RPS21, EXOSC8, DLL3, PCOLCE2, TRIM6-TRIM34, ACSL3, CNBP, SS18L2, SLC16A4, NDRG3, SLC46A3, BBIP1, PLAC8, TNFSF10, FSTL3, CSTB, HNRNPDL, MXRA7, SLC25A36, RMI1, XPC, RINT1, HNRNPAB, MED4, ZMYND11,
EVL, NUBPL, GCFC2, SUCLA2, EIF3K, LOC124908558, RMND1, LOC128966597, PIP4K2B, PSMB6, BMAL2, CD59, BANF1, PDZRN4, TAF9B, POMP, RPL37A, TRPC1, TMEM165, DDX1, GET3, MSL2, COX15, ABCC4, NSDHL
